# Finasteride_SW 900

Organism: Homo sapiens
Source: Harmonizome dataset Tahoe Therapeutics Tahoe 100M Perturbation Atlas
Set type: drug perturbation
Association: gene-drug perturbation associations by differential expression of gene following drug perturbation
Measurement: gene expression by RNA-seq

Finasteride perturbation in SW 900 cell line (Tahoe Therapeutics)

Increased expression (100):
FTH1, NAMPT, GBE1, VEGFA, FNDC3B, PRRC2C, MYH9, RBPJ, NPM1, SMAD3, UBR5, SUCO, RNF145, NRIP1, AHR, CENPF, FAT1, HELZ, COPA, TRIO, HIVEP2, TPR, SPTBN1, WDR26, SEC23A,
KMT2C, GOLGA4, OGA, PPFIBP1, P4HB, MAP4K4, VMP1, SMOX, DST, COG5, ETNK1, TFG, PTK2, SHB, PRELID2, WAC, HIF1A, HSP90AB1, DOCK5, NUP58, UBA6, SRRM2, ANKRD11, HUWE1, RUNX1,
NEK7, CAB39, TM9SF3, APLP2, EEF2, DCBLD2, EEF1A1, FLNA, RBM39, EIF3A, KMT2E, PICALM, RB1CC1, ACBD3, SLTM, SMYD3, AFDN, LCOR, RICTOR, MAP3K9, ARRDC3, WDR43, TPM3, FAM13A, FHIP1A,
EYA1, EPS8, MCTP2, DHX15, ADAR, PRPF8, SFPQ, CTBP2, NPTN, HNRNPA1, TBC1D22A, IRAK3, CUL3, KDM6A, ZC3H11A, LOXL2, PTPN14, RANBP2, TOP1, LUC7L3, TMEM165, CDC73, ATP2B4, UBR4, CD109

Decreased expression (100):
GAPDH CYP1B1 NRG1 FN1 PTMA FTL TMSB10 IFI27 MT2A HLA-B TPT1 SQSTM1 HSPA5 S100A6 HMGA2 VIM ASPH ZFP36L1 SOX4 S100A10 SCD IER3 RPL35A LMNA KCNQ5
CD55 LOC102724023 CXCL8 ZC3HAV1 RPL34 IFI6 H1-0 RPS8 TM4SF1 MRPS6 RPS24 SLC5A3 RPL12 PLCB1 SFRP1 RPS21 PDE4D RPLP1 RAI14 ERO1A ATP1B1 LY6E ACTG1 RPL31 RPS19
ARL6IP1 MARCKS RPS6 NTN4 WSB1 ETV1 SYT1 CTSD HLA-A SERPINE2 GNAS RPS27A RPL38 TFPI2 SLC38A2 DNAH5 GNB1 VCL NUCKS1 MT1X EGR1 TENM4 HMGA1 IFI16 RPS11
LOX TIMP1 RPL19 BPTF EFNA5 S100A9 TSHZ2 UQCRB RPLP2 RPS27 INTS6 RPL32 IGFBP5 HMGB1 RPL37A ATP6V0E1 RPL36AL DUSP6 CALM1 PALLD TAGLN2 NR4A2 PLIN2 AEBP2 ASTN2
